Gene set: josamycin-5692
Species: Homo sapiens
Database: Harmonizome dataset CMAP Signatures of Differentially Expressed Genes for Small Molecules
Set type: small molecule perturbation
Association: gene-small molecule associations by differential expression of gene following small molecule perturbation
Measurement: gene expression by microarray

Increased expression (98):
- ABCB6 (ATP binding cassette subfamily B member 6 (LAN blood group))
- AIRE (autoimmune regulator)
- AKAP8L (A-kinase anchoring protein 8 like)
- ALDOB (aldolase, fructose-bisphosphate B)
- ANGPTL2 (angiopoietin like 2)
- AQP3 (aquaporin 3 (Gill blood group))
- ATP1B2 (ATPase Na+/K+ transporting subunit beta 2)
- BLZF1 (basic leucine zipper nuclear factor 1)
- C2CD2L (C2CD2 like)
- CACNG1 (calcium voltage-gated channel auxiliary subunit gamma 1)
- CADM3 (cell adhesion molecule 3)
- CAMK2B (calcium/calmodulin dependent protein kinase II beta)
- CC2D1A (coiled-coil and C2 domain containing 1A)
- CCL8 (C-C motif chemokine ligand 8)
- CD58 (CD58 molecule)
- CD80 (CD80 molecule)
- CDK13 (cyclin dependent kinase 13)
- CNTN5 (contactin 5)
- COL3A1 (collagen type III alpha 1 chain)
- COL5A2 (collagen type V alpha 2 chain)
- CUL7 (cullin 7)
- CYP4F11 (cytochrome P450 family 4 subfamily F member 11)
- CYP4F12 (cytochrome P450 family 4 subfamily F member 12)
- DCTN2 (dynactin subunit 2)
- DNASE1L2 (deoxyribonuclease 1 like 2)
- DTX2 (deltex E3 ubiquitin ligase 2)
- EDRF1 (erythroid differentiation regulatory factor 1)
- ELOVL2 (ELOVL fatty acid elongase 2)
- ELSPBP1 (epididymal sperm binding protein 1)
- EMC3 (ER membrane protein complex subunit 3)
- ERG (ETS transcription factor ERG)
- EXTL1 (exostosin like glycosyltransferase 1)
- FUT7 (fucosyltransferase 7)
- GAD1 (glutamate decarboxylase 1)
- GAD2 (glutamate decarboxylase 2)
- GGA3 (golgi associated, gamma adaptin ear containing, ARF binding protein 3)
- GK3 (glycerol kinase 3)
- GLRA1 (glycine receptor alpha 1)
- GNA14 (G protein subunit alpha 14)
- HIPK2 (homeodomain interacting protein kinase 2)
- IGHA1 (immunoglobulin heavy constant alpha 1)
- IMPG2 (interphotoreceptor matrix proteoglycan 2)
- INHBC (inhibin subunit beta C)
- KDM8 (lysine demethylase 8 (putative))
- KRT37 (keratin 37)
- LGALS9 (galectin 9)
- LINC01587 (long independently transcribed non-coding RNA 1587)
- LOC647070
- LPIN1 (lipin 1)
- LRP12 (LDL receptor related protein 12)
- LZTS3 (leucine zipper tumor suppressor family member 3)
- MAFF (MAF bZIP transcription factor F)
- MBD3 (methyl-CpG binding domain protein 3)
- MDFI (MyoD family inhibitor)
- MGAT5 (alpha-1,6-mannosylglycoprotein 6-beta-N-acetylglucosaminyltransferase)
- MR1 (major histocompatibility complex, class I-related)
- NR3C1 (nuclear receptor subfamily 3 group C member 1)
- OGA (O-GlcNAcase)
- OR7A10 (olfactory receptor family 7 subfamily A member 10)
- OSGIN1 (oxidative stress induced growth inhibitor 1)
- PCSK6 (proprotein convertase subtilisin/kexin type 6)
- PIN1P1 (peptidylprolyl cis/trans isomerase, NIMA-interacting 1 pseudogene 1)
- PLAAT2 (phospholipase A and acyltransferase 2)
- PLEKHO2 (pleckstrin homology domain containing O2)
- PPP1R12B (protein phosphatase 1 regulatory subunit 12B)
- PPP1R9A (protein phosphatase 1 regulatory subunit 9A)
- PRAMEF12 (PRAME family member 12)
- PRKCA (protein kinase C alpha)
- PTPRJ (protein tyrosine phosphatase receptor type J)
- RAP2B (RAP2B, member of RAS oncogene family)
- RBMXL2 (RBMX like 2)
- RFPL2 (ret finger protein like 2)
- SCNN1G (sodium channel epithelial 1 subunit gamma)
- SLC23A2 (solute carrier family 23 member 2)
- SLIT1 (slit guidance ligand 1)
- SLIT2 (slit guidance ligand 2)
- SMYD2 (SET and MYND domain containing 2)
- SPOCK3 (SPARC (osteonectin), cwcv and kazal like domains proteoglycan 3)
- SPON1 (spondin 1)
- SRC (SRC proto-oncogene, non-receptor tyrosine kinase)
- SSX7 (SSX family member 7)
- SYNE1 (spectrin repeat containing nuclear envelope protein 1)
- TBX5 (T-box transcription factor 5)
- TDRKH (tudor and KH domain containing)
- THY1 (Thy-1 cell surface antigen)
- TJAP1 (tight junction associated protein 1)
- TMEM158 (transmembrane protein 158)
- TMEM242 (transmembrane protein 242)
- TMOD2 (tropomodulin 2)
- TNFRSF25 (TNF receptor superfamily member 25)
- TRIM3 (tripartite motif containing 3)
- TSSK2 (testis specific serine kinase 2)
- TXNRD3 (thioredoxin reductase 3)
- VIPR1 (vasoactive intestinal peptide receptor 1)
- ZNF407 (zinc finger protein 407)
- ZNF484 (zinc finger protein 484)
- ZNF76 (zinc finger protein 76)
- ZZEF1 (zinc finger ZZ-type and EF-hand domain containing 1)

Decreased expression (99):
ABCC4 ACTL8 AGMAT AKR1B1 APBB3 ARHGDIB ARID3B ATP8B2 B3GNT4 BMP15 BTD CASS4 CCDC121 CD70 CDHR2 CDK3 CHST12 CHST2 CLCF1 CLIP4 CNKSR1 CRIP1 CUEDC1 DOCK1 DRC9
ELP6 ERMAP EXOC6B FAM186A FLT4 FOXRED2 GASK1B GMIP GSTA4 H2AC15 HOXA4 HOXD11 HSPA1L HTR1E IFIT1 INPP1 KCNF1 KYAT1 LARP6 LPXN LTBP2 LYPLA2P1 MATK MMP2 MXD3
NES NFE2L3 NOS1AP NXPE3 OCA2 ODF2 OTUD3 PAQR6 PCOTH PDE8B PDK4 PDPR PGR PODXL2 POM121 PPP4R3B PRRG4 PTPN14 QTRT1 RAD54L2 RAMP1 RNF126P1 RPGRIP1L RUSC2 SHARPIN
SLC38A12 SLC68A1 SLC8B1 SLC9A8 SND1-IT1 STIM1 TBR1 TCTN2 TDRD12 TGFB1I1 TNFRSF11A TPST2 TRPM4 UBXN6 USP27X VAX2 VCPIP1 WDR25 WDR33 ZBTB39 ZFP69B ZNF350 ZNF750 ZNF862
